Gene set: estrogen GSE18592 mcf7:320
Species: Homo sapiens
Database: Enrichr library MCF7 Perturbations from GEO
Study: GSE18592
Set type: genes differentially expressed in MCF7 cells after a perturbation
Resource: http://www.ncbi.nlm.nih.gov/geo/

Up-regulated or higher (306):
ADIPOR2, AHSA1, AKAP1, ANKRD1, ANP32B, AOPEP, AREG, ATP6V1G1, ATP6V1G2-DDX39B, B3GALNT1, B3GNT6, BAG1, BAMBI, BATF, BIRC3, BOLA2, BOLA3, C1QTNF6, C22orf39, C6orf141, CA12, CACNG4, CBLN4, CCDC117, CCN5,
CCND1, CCNJ, CCNL1, CD9, CDH1, CIPC, CISH, CNIH1, COX16, COX5A, CREBZF, CRLF1, CTSD, CXCL12, CXXC5, CYP1B1, DGCR6, DPP7, E2F6, EEIG1, EGR3, EIF5AL1, ELF1, ELF3, EMP2,
ERH, ERV3-1, FADD, FAM120A2P, FAM50A, FOS, FOXQ1, FTCD, FZD1, GADD45B, GLRX3, GMCL1, GPR157, GSC, GUSBP1, GUSBP15, GUSBP2, GUSBP3, GUSBP9, H3P6, HDGFL3, HES1, HIF1A, HNRNPA1L2, HNRNPA1P10,
HNRNPA1P33, HNRNPA1P6, HNRNPAB, HS6ST1, HSP90AA1, HSP90AA2P, IER3, IFITM2, IGFBP4, IL20, IMP3, INCENP, INGX, INHBB, IRAK1, IRF8, ITGB1, KCNK5, KCNK6, KHSRP, KIF1C, KLF10, KLF4, KLHL11, KRT80,
LAPTM4A, LIMK2, LOC100130331, LOC284379, LONRF1, LONRF2, LOXL1, LPAR2, LSM3, LYSET, MALAT1, MAP3K1, MAP6D1, MAPK8IP3, MARCKSL1, MB21D2, MICB, MICOS10, MINDY1, MIR503HG, MREG, MSRB2, MYB, MYC, N4BP3,
NAP1L1, NBPF1, NBPF10, NBPF12, NBPF14, NBPF15, NBPF19, NBPF20, NBPF3, NBPF8, NBPF9, NDUFB5, NFKBIA, NHERF1, NIBAN2, NIP7, NME1-NME2, NOP16, NOP58, NRIP1, NT5DC3, NTAN1, NUCLEOLIN, NXNL2, NXT1,
P2RY2, PAPOLA, PCBP2, PDCD4, PEX11A, PFKFB3, PFN1P2, PHLDA1, PIM1, PLCG2, PLOD2, POTEM, PPDPF, PPIF, PRKCD, PRRT3, PRSS23, PSMA7, RARA, RASGRP1, RBM39, RHOBTB3, RHOU, RIOX1, RMRP,
RN7SK, RN7SL1, RNF130, RNU1-28P, RNU1-3, RNU2-1, RNU4-1, RNU4ATAC, RNU5E-1, RP9P, RPL13, RPL18, RPL23, RPL28, RPL30, RPL35A, RPL37A, RPL4, RPL41P5, RPPH1, RPS10, RPS17, RPS21, RPS27, RPS27A,
RPS3, RPS3A, SCARNA13, SCARNA16, SCARNA5, SEC11A, SFPQ, SIAH2, SKIL, SLC16A6, SLC19A2, SLC22A5, SLC25A24, SLC25A25, SLC29A3, SLC2A1, SLC35D2, SLC35F6, SLC37A3, SLC38A2, SLC39A6, SLC7A5, SMA4, SMARCC2, SMIM10L2A,
SNORA22, SNORA48, SNORA67, SNORA70, SNORA71A, SNORA71C, SNORA73A, SNORA9, SNORD104, SNORD15B, SNORD1C, SNORD28, SNORD32A, SNORD33, SNORD35A, SNORD36A, SNORD3D, SNORD41, SNORD57, SNORD60, SNORD68, SNORD72, SNORD76, SNORD8, SOCS3,
SOX1, SPPL2A, SPSB2, SRSF1, SRSF10, SRSF6, SRSF7, STARD10, STC2, SULT2B1, SUMO3, TBCA, TBX2, TBX20, TFAP2C, TFF1, TFRC, THBS1, TIA1, TIPARP, TMED8, TMEM183A, TMEM64, TMPRSS2, TMSB4XP2,
TMSB4XP6, TOB1, TOB2, TOP1, TPT1, TSKU, TSPY3, TSPYL5, TUBA1A, TUBB6, UBALD1, UGCG, ULK1, UQCRBP1, UXS1, VEGFA, VEZF1, WDR43, WSB1, XBP1, YTHDF1, YWHAZ, ZBTB39, ZFAND6, ZFP36L1,
ZNF257, ZNF552, ZNF703, ZNF718, ZNF746, ZNRF2

Down-regulated or lower (294):
SGCB, NR2F1, PSMB4, SLC25A5, PHB2, H4C5, ZRSR2, RPL29, TMEM41A, BAGE, EEF1A2, IER2, NMD3, EOMES, PFDN5, PGD, OSR2, MARCHF7, ENO1, RPS12, TXNRD1, IDS, UXT, CSNK2A2, GYG1,
CCT3, DOCK1, RPL3, GOLPH3, RNA28S5, SPECC1, NKX6-3, JAGN1, CDK7, CSTB, EIF3M, YBX3, HLA-E, SSR3, DUSP1, ATP5MC2, EIF1, BTG2, TVP23A, RFX5, IFT22, RPS18, RPS25, H4C15, GSPT1,
TPM3, RPL6, CIRBP, EIF3I, HMGN2, CALCOCO2, RBMX, TP53INP1, RPSA, RPS6KB1, ARL6IP1, SLC25A30, DDOST, HSPBP1, NPEPPS, ZNF124, MGST1, GPI, TUBA1B, TOX4, RPL13AP5, TAX1BP3, MIR21, BAGE5, PRKAG1,
MZT2A, ARHGAP5, CTNNA1, RHOA, FXR1, RPL13AP20, CAPNS1, PABPC3, PMPCB, CCT4, NSA2, TKT, BAGE4, ARPC1B, EFNA1, PLP2, DND1, VTCN1, PFN2, HIGD2A, FTL, PPA1, ARPC1A, SCARNA9, EIF4B,
TSPAN31, RRAS, ANXA2P2, FCN1, NELFCD, MRPL45, ZNF513, H3-3B, FAU, RBMX2, RBM3, SLC25A6, IGBP1, ARF1, MIR22, RPSAP19, HSPA8, RPS9, DSTNP2, RPL5, P4HB, EIF4A1, RPS4X, ROGDI, TMEM61,
UIMC1, SND1, MSX2, ATP5F1C, BAGE2, RPL21P28, MMADHC, DEPDC1, HNRNPC, HNRNPA0, NDUFS3, H2BC21, RNA18S5, NRAS, MPLKIP, LORICRIN, HHEX, SLC25A3, GDI2, YME1L1, EIF3L, EIF3G, MRPS27, LOC100133091, HS3ST2,
RND3, DARS1, PNRC1, RAMP2-AS1, ERGIC3, RPS2, PTRHD1, TUBD1, EPHA4, ZFP36L2, H2AC21, ANKRD50, CCNG2, BHLHE22, CSRP1, SKA2, EIF3D, RPL24, NONO, LIME1, CLYBL, EIF3E, PLK2, GNB1, CLDN23,
NACA4P, H3C11, NKX2-5, TUFT1, ENSA, CERS2, HSP90AB1, EIF3CL, PTDSS1, LDHA, MACC1, NEDD8, PSMB5, TXNIP, ILF2, COIL, PPIAL4C, RAB40B, CCNI, IMPDH2, APEX1, ST13P4, PTEN, TRADD, YBX1,
RPL7A, KPNA2, TIMP1, KLF6, MRPS21, CLDN3, PNRC2, RPL38, SPDEF, RPLP0, ACTG1, ACAA2, H2AC25, AP1M2, HADHA, PRKCSH, PABPC4, TRIB1, EIF2S3, VMP1, RAB27B, JUN, ZNF217, CYS1, CAB39,
TCP1, H2AC11, PGRMC1, DPY19L2P4, PPP6C, RPL27, H2BP1, RPS15, BATF3, TUBA1C, PPP1CC, CAMK2N1, PABPC1, MPZL2, MCL1, DNAJB1, HPS3, SPTSSB, CRTAP, SOX2, SLC31A2, TIGD3, RPS23, CCT7, EEFSEC,
RPL7, TTC24, PCNP, H1-4, PABPC1P2, RPS5, UQCRC2, KCNC2, DHX15, SEM1, RPS29, U2AF1, RHOC, AKR1E2, RPL36AL, TGFB2, LTA4H, BAK1, RPL9, PTTG1IP, POLR2K, GMPS, THG1L, MANF, SUV39H2,
SSR1, TNFRSF11B, ALDOA, H2BC20P, PCOLCE, PMP22, MXRA8, SALL4, RPL10, RWDD2A, SCARNA17, CBX3, LETMD1, TATDN1, MTFR1, BAGE3, MIR564, EIF3H, H4C14
